Organism: Mus musculus
Source: Enrichr library HDSigDB Mouse 2021
Set type: gene signatures collected for Huntington's disease research
Resource: https://www.hdinhd.org/

Genes (106):
- Aass (aminoadipate-semialdehyde synthase)
- Abhd1 (abhydrolase domain containing 1)
- Acy3 (aminoacylase 3)
- Adck5 (aarF domain containing kinase 5)
- Ak4 (adenylate kinase 4)
- Amz1 (archaelysin family metallopeptidase 1)
- Anapc5 (anaphase-promoting complex subunit 5)
- Angpt1 (angiopoietin 1)
- Ankrd6 (ankyrin repeat domain 6)
- Arfgap3 (ARF GTPase activating protein 3)
- Arhgap36 (Rho GTPase activating protein 36)
- Arhgap6 (Rho GTPase activating protein 6)
- Arpc1b (actin related protein 2/3 complex, subunit 1B)
- Brs3 (bombesin-like receptor 3)
- Calcr (calcitonin receptor)
- Camk1g (calcium/calmodulin-dependent protein kinase I gamma)
- Ccdc148 (coiled-coil domain containing 148)
- Cd200 (CD200 molecule)
- Cd82 (CD82 antigen)
- Cdc7 (cell division cycle 7)
- Cdkn1c (cyclin dependent kinase inhibitor 1C)
- Celf6 (CUGBP, Elav-like family member 6)
- Cfap410 (cilia and flagella associated protein 410)
- Chdh (choline dehydrogenase)
- Chodl (chondrolectin)
- Cldn14 (claudin 14)
- Cnga3 (cyclic nucleotide gated channel alpha 3)
- Col5a2 (collagen, type V, alpha 2)
- Col9a2 (collagen, type IX, alpha 2)
- Crip2 (cysteine rich protein 2)
- Dcaf12l2 (DDB1 and CUL4 associated factor 12-like 2)
- Dpf1 (double PHD fingers 1)
- Drc1 (dynein regulatory complex subunit 1)
- Dync1i2 (dynein cytoplasmic 1 intermediate chain 2)
- E2f2 (E2F transcription factor 2)
- Ecel1 (endothelin converting enzyme-like 1)
- Efna5 (ephrin A5)
- Efs (embryonal Fyn-associated substrate)
- Fam107b (family with sequence similarity 107, member B)
- Flnc (filamin C, gamma)
- Flot2 (flotillin 2)
- Fmo1 (flavin containing monooxygenase 1)
- Fuz (fuzzy planar cell polarity protein)
- Gal (galanin and GMAP prepropeptide)
- Galnt10 (polypeptide N-acetylgalactosaminyltransferase 10)
- Galnt11 (polypeptide N-acetylgalactosaminyltransferase 11)
- Glra2 (glycine receptor, alpha 2 subunit)
- Gpc4 (glypican 4)
- Grk4 (G protein-coupled receptor kinase 4)
- Hcrtr2 (hypocretin (orexin) receptor 2)
- Irs4 (insulin receptor substrate 4)
- Itgad (integrin, alpha D)
- Jpt2 (Jupiter microtubule associated homolog 2)
- Kcnk2 (potassium channel, subfamily K, member 2)
- Krt15 (keratin 15)
- Lad1 (ladinin)
- Lrrtm3 (leucine rich repeat transmembrane neuronal 3)
- Magel2 (MAGE family member L2)
- Marcksl1 (MARCKS-like 1)
- Matn2 (matrilin 2)
- Mcm6 (minichromosome maintenance complex component 6)
- Mei4 (meiotic double-stranded break formation protein 4)
- Nmur2 (neuromedin U receptor 2)
- Nphp1 (nephronophthisis 1 (juvenile) homolog (human))
- Npr3 (natriuretic peptide receptor 3)
- Npy1r (neuropeptide Y receptor Y1)
- Npy2r (neuropeptide Y receptor Y2)
- Npy5r (neuropeptide Y receptor Y5)
- Oprk1 (opioid receptor, kappa 1)
- Oxtr (oxytocin receptor)
- P4ha3 (procollagen-proline, 2-oxoglutarate 4-dioxygenase (proline 4-hydroxylase), alpha polypeptide III)
- Parp12 (poly (ADP-ribose) polymerase family, member 12)
- Pcdh8 (protocadherin 8)
- Plagl1 (pleiomorphic adenoma gene-like 1)
- Plpp2 (phospholipid phosphatase 2)
- Ppl (periplakin)
- Proser3 (proline and serine rich 3)
- Rab26 (RAB26, member RAS oncogene family)
- Radx (RPA1 related single stranded DNA binding protein, X-linked)
- Rag1 (recombination activating 1)
- Rec8 (REC8 meiotic recombination protein)
- Rftn1 (raftlin lipid raft linker 1)
- Rnf145 (ring finger protein 145)
- Rxrg (retinoid X receptor gamma)
- Sema3f (sema domain, immunoglobulin domain (Ig), short basic domain, secreted, (semaphorin) 3F)
- Shisa8 (shisa family member 8)
- Sin3b (transcriptional regulator, SIN3B (yeast))
- Slc34a3 (solute carrier family 34 (sodium phosphate), member 3)
- Slc45a3 (solute carrier family 45, member 3)
- Slc7a3 (solute carrier family 7 (cationic amino acid transporter, y+ system), member 3)
- Smarca1 (SNF2 related chromatin remodeling ATPase 1)
- Smoc1 (SPARC related modular calcium binding 1)
- Sox8 (SRY (sex determining region Y)-box 8)
- Sstr1 (somatostatin receptor 1)
- Sstr5 (somatostatin receptor 5)
- Sulf1 (sulfatase 1)
- Tcerg1l (transcription elongation regulator 1-like)
- Tekt2 (tektin 2)
- Tfpi2 (tissue factor pathway inhibitor 2)
- Tmc3 (transmembrane channel-like gene family 3)
- Tmc6 (transmembrane channel-like gene family 6)
- Tmem150a (transmembrane protein 150A)
- Tnfrsf13c (tumor necrosis factor receptor superfamily, member 13c)
- Trpc7 (transient receptor potential cation channel, subfamily C, member 7)
- Vat1 (vesicle amine transport 1)
- Zfp57 (zinc finger protein 57)

Gene set: Up-regulated Genes In Hypothalamus/Thalamus Of HD Q175 Mice PMID26900923
Study: PMID:26900923
